Lymph Node Lymphatic Rankl GSE129315 1
Mus musculus, Enrichr library RNAseq Automatic GEO Signatures Mouse

Study: GSE129315
Set type: genes differentially expressed between conditions of a GEO RNA-seq study

Up-regulated or higher (250):
1810055G02Rik, Aar2, Abi3bp, Ablim2, Ackr3, Adgre1, Adgrg1, AI467606, Anxa1, Anxa2, Anxa7, Apba2, Aqp1, Aqp7, Arf2, Arl8a, Atoh8, Avpi1, B430305J03Rik, Bag3, Bzw2, Ca2, Calm1, Card19, Cavin3,
Ccdc184, Ccdc71, Ccl21a, Ccl21d, Cd34, Cd9, Cdc42ep3, Cdc42ep4, Cdk18, Cdkn1c, Cebpb, Chrna9, Chrnb1, Chst1, Cish, Ckb, Clca3a2, Cldn15, Clic5, Col11a1, Cpne2, Creb3l4, Crip2, Crispld2, Cryab,
Cystm1, Cyyr1, Dcbld2, Depp1, Dhh, Diaph1, Dmd, Dusp14, Efhd2, Efna1, Eif2b2, Eif6, Elovl1, Enc1, Nbl1, Epcam, Epha2, Ercc1, Errfi1, Esam, Ethe1, Ezr, Fabp4, Fam20a, Fgl2,
Fhl1, Flvcr2, Fosl1, Foxo1, Foxo3, Frg1, Fxyd3, Fxyd5, Gask1b, Gatm, Gdnf, Gjb4, Gm43302, Gm9727, GM9817, Gne, Gngt2, Gpihbp1, Gpm6b, Gpr4, Gpx1, Hapln1, Hpcal1, Hspa1b, Hspb1,
Htr2b, Igkv6-15, Inhbb, Irf2bp2, Isyna1, Itgb2, Itgb5, Jag2, Jam2, Kcnj8, Klf13, Klf3, L1cam, Leprotl1, Lgi1, Lims2, Lrrc32, Lsr, Ly6a, Ly6c1, Lyset, Mcub, Mdfic, Me3, Med4,
Meox1, Mgll, Mmrn1, Mob2, Mgat1, Mras, Mrpl12, Mustn1, Myct1, Myl9, N4bp1, N4bp3, Ndrg2, Neo1, Ngf, Nherf2, Niban2, Nip7, Nkd1, Oaf, Olr1, Orai1, Osgin1, P4ha2, Parm1,
Pcdha5, Pdgfa, Pdgfc, Pdlim7, Phax, Pkig, Pkn3, Plac9, Plat, Plaur, Plbd1, Plekhb1, Plp1, Plpp1, Plpp3, Pou3f1, Ppfibp2, Ppm1l, Ppp1r11, Ppp1r1b, Prkar1b, Prkcq, Prom1, Prss23, Rbpms,
Rhoc, Rhoj, Rnf128, Rnf24, Rnf39, Rps6ka3, Rraga, Rras, S100a10, S100a11, S100a16, Sack1h, Sbspon, Scd1, Selenom, Sema3b, Serpinb1a, Serpind1, Serping1, Sf3b4, Sh2d3c, Slc6a6, Slc8b1, Slco2a1, Slfn2,
Smim3, Smim5, Sostdc1, Sox17, Sox18, Sparcl1, Spock3, Sra1, Srxn1, St3gal3, St6galnac4, Stx3, Susd4, Tamalin, Tbxa2r, Tcim, Tead4, Tes, Tgfb1i1, Tgif1, Tinagl1, Tm6sf2, Tmbim1, Tmed9, Tmem185b,
Tmod2, Tmsb4x, Tnfaip6, Tnfrsf12a, Tnfsf9, Tppp3, Trim16, Trpv4, Tspan13, Ttc9, Tuba4a, Tubb2a, Tubb4a, Ube2g2, Ube2ql1, Uchl1, Utp23, Vdac1, Vps37b, Vwa1, Wipf3, Wnt2, Wnt7a, Wnt9b, Ybx3

Down-regulated or lower (250):
Tmem164, Tgfbr1, Cul9, Vdr, Prox1, Gm8113, Nceh1, Bace1, Tecta, Lrrc8b, Hs3st3a1, Deup1, Ankhd1, Fcho2, Specc1l, Zfyve16, Rmnd5a, Bub1b, Wnt11, Ppp6r1, Chst15, Hc, Far2, Nod1, Nlrc5,
Zfp275, Ibtk, Csgalnact1, Carmil1, Pik3cd, Clec1b, Tppp, Lpin1, Abca2, Cdh11, Tns3, 2510009E07Rik, Txndc16, Man2b2, Tnrc6b, Col16a1, Mtmr9, Itga9, Islr, Trim30d, Col4a6, Dnajc13, Dcaf5, Camsap1, Dchs1,
Slc4a4, Tmem229a, Sema5a, Tjp1, Stk35, Fchsd2, Klhl29, Slc38a1, Col12a1, Apol11a, Pramel12, F2, Lrrk2, Apol11b, Phldb2, Tango6, Hmcn1, Pde1c, Adh1, Prex1, Ice1, Nhsl1, Hyou1, Tnpo2, Ubr5,
Plxdc2, 6820431F20Rik, Ltbp2, Plekhg1, Plcl2, Zswim8, Epor, Apc, Tmcc2, Slc9a9, Astn1, Lrp3, Dnajc6, Arhgap29, Meox2, Pld5, Bmp7, Erg, Pcyox1, Sema4c, Tnfsf10, Robo1, Gpam, Csf2rb2, Camk4,
Atrn, Clec4g, Dnmt3a, Hs3st5, Papss2, Zeb2, Rassf2, Hs3st3b1, Sdc1, P2rx2, Gdpd5, Oit3, Foxred2, Tenm3, Nucks1, Irs2, Apaf1, Cc2d2a, Arfgef1, Gria3, Suco, Hmgxb3, Nostrin, Gla, Zfp235,
Ccdc88b, Fyco1, Cpeb4, Zmynd15, Cdk5rap2, Trpc3, Akap1, Efcab14, Adcy3, Fndc3a, Arhgap44, Sdk1, Serinc5, Pi4ka, Jag1, Cnot12, Abcg3, Itga1, Pik3cb, Plxnb1, Irag2, Katnal1, Arhgap11a, Nos2, Col4a5,
Dennd4a, Exoc4, Ablim3, Notch2, Ralgapa1, Ndst1, Pla2r1, Smap2, Atp11a, C3, Heph, Man2a2, Thsd4, Prss12, Frmd4a, AU040320, Slf2, Cdh6, Stab2, Bach1, Stard8, Rapgef5, Rhobtb2, Sfrp1, Fermt3,
Rel, Creb1, Tasor2, Morc3, Fam168b, Slc43a1, Ptprk, Pogk, Fmnl1, Abcc1, Srgap3, Rims2, C1qtnf6, Rreb1, Nup98, Fasn, Sbf2, Taf2, Ambra1, Nrcam, Gpc1, Ttc28, Lgr4, Igf1r, Myo18a,
F8, Ranbp2, Nudt17, Yeats2, Tmem151b, Tmem131l, Ifi206, Klhl36, Rapgef2, G2e3, Angpt1, Kdr, Ttll4, Mrc1, Col22a1, Plekhh1, Ltbp1, Cldn12, Wdfy1, Marco, Osmr, Tet2, Abtb3, Kcnj15, Lamb3,
Abca1, Vps50, GM20489, Coch, Aff1, Dot1l, Tmem132e, Acacb, Podnl1, Morc4, Dsg2, Spib, Micall1, Pld1, Eln, Ccdc88a, Ptprm, Mmp9, Dnah8, Kdm5c, Malt1, Tlr4, Arap1, Itpr1, Pkd1l1
